Gene list: BRD-K88510285_B675700.cdx_HA1E_24.0_h_0.04_um
Species: Homo sapiens
Database: Harmonizome dataset LINCS L1000 CMAP Signatures of Differentially Expressed Genes for Small Molecules
Set type: small molecule perturbation
Association: gene-small molecule associations by differential expression of gene following small molecule perturbation
Measurement: gene expression by L1000 assay

Increased expression (151):
1060P11.3, A2M, AHSA1, ALOX5AP, ANGPT2, ANKRD11, AQP1, ARHGEF7, ARL4C, ASNS, ATF3, BAG3, BCL6, BMP2, C1orf56, C1QA, C1QB, C5AR1, CA2, CA4, CASP10, CD14, CD163, CD55, CD74,
CD9, CD93, CDC34, CEACAM6, CHI3L1, CHORDC1, CHST1, CLU, CPE, CREB3L2, CXCL10, DDIT3, DNAJB1, DNAJB2, DNAJC2, EIF2AK3, ELANE, EPAS1, FCER1G, FCGR2B, FGG, FOXO1, GABRP, GAGE3, GAL,
GEM, GIMAP4, GIMAP6, GLA, GLUL, GPM6B, GULP1, HECA, HERPUD1, HES1, HLA-DQA1, HMOX1, HSP90AB1, HSPA1A, HSPA6, HSPA9, HSPD1, HSPH1, IFNAR1, IFNGR1, IFRD1, IGF2R, IGKV1-5, INSR, IPO13,
IRAG2, JAG1, KCMF1, KCNJ2, KCTD12, KLHDC10, LAPTM5, LCK, LGALS8, LPAR6, MAP4K4, MMP9, MNDA, MS4A4A, NCF2, NELL2, NGRN, NIBAN1, NPC1, NR1H2, ORC1, OSBPL1A, PARM1, PELI1, PLEKHF2,
PLVAP, PPM1A, PPP1R15A, PRKAR2B, PRKD2, PRRC2C, PRTN3, PTK2, RANBP2, RB1CC1, RBP4, RFTN1, RGCC, RGS2, RMC1, RNASE1, RNF19B, RUBCNL, S100A8, S100A9, S100P, SAT1, SCGB1D2, SCGB2A2, SERPING1,
SH3GLB1, SHB, SIRPA, SLC12A7, SLC1A3, SLCO3A1, SNX13, SPARCL1, SQSTM1, STX3, THBD, TIE1, TMEM158, TREM2, TRIB3, TRIM36, TRPS1, TSC22D3, TYROBP, UBXN4, VSIG4, VWF, XIST, ZBTB16, ZC3H15,
ZNF331

Decreased expression (267):
ACAT2 ACSF2 ACTA2 ADD3 ADO AGA AK4 AKR7A2 ALCAM ALDH1A3 ALDH6A1 ANXA6 ARL3 ARL6IP5 ASH2L ATP5IF1 ATP6V0E1 AURKA B3GNT1 BASP1 BDH2 BHLHE40 BNIP3 BST2 C5orf15
C6orf62 CCDC85B CCDC92 CCNA2 CCND1 CCNF CCNG1 CD59 CDCA3 CDH2 CDK1 CDKN1C CELF2 CENPA CENPF CETN3 CHEK2 CHMP4A CHMP6 CIRBP CLIC3 COA1 COA3 COL1A1 COL5A1
COMP COQ2 CPS1 CRIP2 CTSC CXCL12 CYB5A CYBA CYP1B1 CYTH1 DAG1 DCXR DDAH1 DDB2 DDT DDX3Y DERA DICER1 DLC1 DLGAP5 DMAC2L DMTF1 DNPH1 DYNLRB1 EBP
ECI2 EFEMP1 EIF5A ENO1 ENO3 ENOSF1 EPHB2 ERLIN1 ERLIN2 FAM162A FAM216A FBN1 FKBP3 FN1 FST FSTL1 FUCA1 FZD7 G3BP1 GAA GALE GALNT10 GATD3 GGH GLIPR1
GOLGA8A GPX1 GPX3 GSS GSTA4 GSTM3 GTF2H5 GTPBP8 H1-10 H2AC25 H2BC9 H4C11 H4C3 HACD1 HAUS4 HMGN3 HMMR HNRNPA0 HNRNPD HOXA10 HOXA5 HOXC6 HPRT1 HSD17B4 HSD17B8
ICMT IFIT1 IFITM1 IFRD2 IGFBP1 IGFBP3 IGFBP4 IGFBP6 IMP3 IMPDH2 ITGBL1 ITPR3 JPT1 KIF20A KLC1 KRT10 LAGE3 LAMC1 LANCL1 LGALS3BP LIPA LOX LOXL1 LOXL2 LSM6
LUM MAB21L2 MARCKSL1 MET METRN MGST2 MOK MSRB2 MXRA7 MXRA8 MYH10 MYL6B MYLK MYOF NDN NDUFB1 NFKBIA NIT2 NNMT NPR3 NPY NREP NTM NUCKS1 NUDCD3
NUDT6 PAX8 PCYOX1L PDGFC PDLIM2 PEBP1 PENK PFKL PGLS PGM1 PIN4 PLAC8 PLAT PLGRKT PLK1 PNMA2 POLD4 POLE2 PPIC PPP3CA PRDX4 PRSS23 PSPH PTCH1 PTGES
PTTG1 PXDN PXMP2 RASA1 RBP1 RPA3 RPL37A RPS11 RPS27L RPS4Y1 RRAGA S100A2 SCAND1 SCP2 SEPHS1 SERPINE2 SFN SLC16A3 SLC16A4 SLC1A1 SLC25A15 SLC26A2 SLC37A4 SLC3A1 SLC4A4
SMAD2 SNHG32 SORD SPCS1 SPRR1A SRSF7 STMN1 SUCLG2 THBS1 THY1 THYN1 TLCD3A TMEM106B TMEM134 TMEM14A TMEM45A TMEM47 TMEM50A TNC TNIP1 TNS3 TOP2A TP53 TPM1 TRAM2
TRIM8 TRMT5 TSPAN4 TSPAN8 TST TUBB TUSC3 TYMS UBE2C UBE3B UGCG UROS VKORC1 WASHC3 XPNPEP1 ZCCHC24 ZMAT3
